# BRD-K07667918_linsitinib_MCF10A_3_h_0.37_um

Organism: Homo sapiens
Source: Harmonizome dataset LINCS L1000 CMAP Signatures of Differentially Expressed Genes for Small Molecules
Set type: small molecule perturbation
Association: gene-small molecule associations by differential expression of gene following small molecule perturbation
Measurement: gene expression by L1000 assay

Increased expression (38):
- SRGN (serglycin)
- NTS (neurotensin)
- SNAP25 (synaptosome associated protein 25)
- FABP4 (fatty acid binding protein 4)
- EFEMP1 (EGF-like fibulin extracellular matrix protein 1)
- TCN1 (transcobalamin 1)
- DEPTOR (DEP domain containing MTOR interacting protein)
- TSC22D3 (TSC22 domain family member 3)
- CLDN1 (claudin 1)
- ADH1B (alcohol dehydrogenase 1B (class I), beta polypeptide)
- FBLN1 (fibulin 1)
- VAV3 (vav guanine nucleotide exchange factor 3)
- GATA3 (GATA binding protein 3)
- APOD (apolipoprotein D)
- TNFSF10 (TNF superfamily member 10)
- SYT1 (synaptotagmin 1)
- NNMT (nicotinamide N-methyltransferase)
- CXCL8 (C-X-C motif chemokine ligand 8)
- MMP7 (matrix metallopeptidase 7)
- IL6ST (interleukin 6 cytokine family signal transducer)
- CXCL3 (C-X-C motif chemokine ligand 3)
- CFB (complement factor B)
- TFAP2B (transcription factor AP-2 beta)
- C3 (complement C3)
- LPL (lipoprotein lipase)
- CYP4B1 (cytochrome P450 family 4 subfamily B member 1)
- RGS1 (regulator of G protein signaling 1)
- STOM (stomatin)
- NTRK2 (neurotrophic receptor tyrosine kinase 2)
- TMT1A (thiol methyltransferase 1A)
- SLPI (secretory leukocyte peptidase inhibitor)
- CYP1B1 (cytochrome P450 family 1 subfamily B member 1)
- CXCL1 (C-X-C motif chemokine ligand 1)
- CD38 (CD38 molecule)
- KLF5 (KLF transcription factor 5)
- SERPINA3 (serpin family A member 3)
- TGFBR2 (transforming growth factor beta receptor 2)
- SOX4 (SRY-box transcription factor 4)

Decreased expression (25):
- ADM (adrenomedullin)
- CCN1 (cellular communication network factor 1)
- CCND2 (cyclin D2)
- CEACAM6 (CEA cell adhesion molecule 6)
- COXFA4L2 (cytochrome c oxidase hypoxia associated subunit FA4L2)
- DSP (desmoplakin)
- G0S2 (G0/G1 switch 2)
- HLA-DQA1 (major histocompatibility complex, class II, DQ alpha 1)
- HSP90B1 (heat shock protein 90 beta family member 1)
- IGFBP5 (insulin like growth factor binding protein 5)
- INSIG1 (insulin induced gene 1)
- JUN (Jun proto-oncogene, AP-1 transcription factor subunit)
- KRT19 (keratin 19)
- KRT8 (keratin 8)
- LGALS2 (galectin 2)
- MYLK (myosin light chain kinase)
- PCK1 (phosphoenolpyruvate carboxykinase 1)
- S100A10 (S100 calcium binding protein A10)
- SDC4 (syndecan 4)
- SERPINB2 (serpin family B member 2)
- SLC1A1 (solute carrier family 1 member 1)
- SLC6A8 (solute carrier family 6 member 8)
- TLR4 (toll like receptor 4)
- TMEM45A (transmembrane protein 45A)
- ZFP36L1 (ZFP36 like 1 zinc finger CCCH-type)
